# LJP006 HS578T 24H-linifanib-10

Organism: Homo sapiens
Source: Enrichr library LINCS L1000 Chem Pert
Set type: genes differentially expressed after treatment with a drug or compound
Resource: https://clue.io/

Up-regulated or higher (136):
A2M, ABI1, ADGRF5, ADGRG6, AK4, ALOX5AP, ANXA11, ANXA3, AQP1, AQP3, AQP9, ARG2, ARPP19, ATF3, ATG5, ATP2B4, AURKA, BCL2A1, BCL6, BNIP3L, BRD4, C1orf116, CAPG, CD14, CD74,
CD9, CDH1, CLIC5, CLPX, CPM, CRABP1, CRABP2, CREM, CSTA, CTSH, CX3CL1, CXCL14, CYP4B1, DAXX, DDHD2, DEFB1, DUSP1, EFHD1, EGFL6, ENO1, ENO2, ERBB4, ESR1, F11R, F13A1,
F2RL1, FBP1, FCER1A, FCGBP, FGFR2, FKBP1A, FLNB, GATAD2A, GNPTAB, GPM6B, GPRC5B, H2BC8, HBB, HBD, HERC5, HLA-DRA, HPGD, HSPA13, HSPA2, IGF1R, IL1R2, IL1RN, IL7R, IVNS1ABP, JUN,
KIF5C, KLF5, KRT14, KRT15, KRT23, KRT5, KRT6B, LAPTM5, LGALS8, MAP2K1, MAP2K3, MBP, MICALL1, MME, MMP12, MT1F, MX2, NCF2, NDRG1, NEDD4L, OPTN, PEA15, PERP, PFKFB3, PI3,
PLLP, PODXL, PPM1B, PRNP, PRSS8, PSAT1, RAB25, RASGRP1, RBM47, RCAN1, RNASE1, S100A12, S100A8, S100A9, SCUBE2, SCYL2, SELENOP, SFN, SLC15A2, SLC2A1, SLC2A3, SLC6A8, SMS, SPRR1B, STAP2,
TACSTD2, TFAP2C, TFPI, TNS1, TSPAN13, TXNIP, VAMP8, VNN1, VTCN1, WAC, ZNF185

Down-regulated or lower (100):
ABCC3, ACTA2, AKR1C1, AKR1C2, AKR1C3, AMDHD2, AMIGO2, ANKRD10, ASCC3, BEX3, C1S, CBR1, CBX5, CCNL2, CHGB, CHMP4A, COMT, CXCL12, CYP1B1, DBI, DHFR, DRAP1, FADS1, FAP, FBN1,
FZD7, GALNT7, GOLGA8A, GOLGA8B, GPAA1, GSTA4, GSTT1, HDAC6, HMGCS1, HMOX1, ID1, IDH1, IFRD2, INHBA, INSIG1, KCNJ16, KIAA0485, MEIS3P1, MPV17, MRPL12, MTDH, NDUFAF3, NEAT1, NID2, NIPSNAP1,
NQO1, NT5E, ORMDL2, OXA1L, OXLD1, PAGR1, PAN2, PEG10, PEX11A, PFKM, POLD4, PSMB9, RABAC1, RHOBTB3, RNF128, RXYLT1, S100P, SCD, SCG5, SERPINE2, SGCE, SKIC2, SLC25A13, SLC25A6, SLC2A10,
SLC2A6, SNAP25, SOX9, SPOCK1, SPRY2, SQSTM1, SYT1, TAF10, TCTA, TENT5A, TFPI2, TGFBI, THTPA, TIPARP, TMEM14A, TMEM97, TP53I3, TPCN1, TRIM16, TUG1, UBE2A, VPS13B, XYLT1, ZBTB20, ZWINT
